# Stabilizing Dgcr8 Alleviates Osteoarthritis GSE121029 3

Organism: Mus musculus
Source: Enrichr library RNAseq Automatic GEO Signatures Mouse
Set type: genes differentially expressed between conditions of a GEO RNA-seq study

Up-regulated or higher (250):
Tpm1, Ndufa2, Ndufb9, Rtn4, Vdac1, Scn4b, Ddit4, Ndufb8, mt-Co3, Errfi1, Acta2, Myl1, Igfn1, Cmya5, Cyp2e1, mt-Cytb, Coq8a, Tpm2, Tppp3, Myh11, Idh3a, Fabp3, Fitm1, Ankrd23, Xirp2,
Sparc, Chchd10, Uqcrfs1, Myh4, Rtn2, Ube2b, Perm1, Coq10a, Srl, Aldoa, Zfp36, Mybpc1, Nmrk2, Tbx15, Jph2, Col9a1, Hrc, Ier2, Sdhb, Gm29216, Uqcr10, Sucla2, Chchd2, Gpd1, mt-Co1,
Ldb3, Atp5mc3, Prkab2, Tsc22d3, Pdk2, mt-Nd3, Scn1b, Myh2, Serpine1, Art1, Neb, Vdac3, Gpt2, Tnnc2, Phkb, Pkia, Atp5mc1, Tnni2, Atp5mk, mt-Nd1, Ndufb11, Atp5f1e, Gm10053, Cycs, Atp5po, Ndufs2,
Chchd3, Mpc1, Pdha1, Park7, Pkm, Tob1, Myh1, Kif1c, Ca3, Neurl1a, Ak1, Junb, Gapdh, Padi2, Pvalb, Tmod4, Mdh1, Pygm, Atp2a1, Sypl2, Col11a2, Selenow, mt-Nd4l, Asb5, Macrod1,
Col9a3, Mb, Ryr1, Pfkm, Jund, Nr4a1, Col1a1, Ndufa5, Rpl3l, Col11a1, Myom1, Mpc2, Pink1, Ndufv2, Cox7a1, Ldha, Cacna2d1, Ndufc1, Ptp4a2, Mtrnr2l7, Ndufb5, Col1a2, Ckmt2, Coq9, Cpe,
Pgm2, Sar1b, Tcap, Csde1, Zfp106, Jph1, mt-Nd5, Ttn, Actn3, Des, Ugp2, Atp5f1b, Ampd1, Cox6c, Slc25a4, Cacna1s, Cox8b, Fxyd1, Fos, Hspb6, Mylpf, Cytl1, Sh3bgr, Ky, Tagln,
Pgam2, Apobec2, Smyd1, Ucp3, Ndrg2, Klf2, Jun, Aco2, Nrep, Smpx, Synm, Pdk4, Map4, Zbtb47, Idh3b, Myom2, Speg, Ckm, Fhl1, Ccng1, Cox5a, Mylk2, Gmpr, Egr1, Phkg1,
mt-Nd6, Uqcrc1, Col9a2, Tnnt3, Mdh2, Cox6a2, Fsd2, Dusp1, Eef1a2, Pde4dip, Mfn2, Bglap, Cyc1, Rhob, Tpi1, Col2a1, Smox, Phlda3, Adss1, Ibsp, Synpo2, Amd1, Atp5f1d, Coxfa4, Nrap,
Trdn, Actn2, 3425401B19Rik, mt-Atp6, Obscn, Klf4, mt-Nd2, Atp5f1a, Fabp4, Ccn1, Cdc34, Atp5f1c, Ccn2, mt-Co2, Phka1, Jsrp1, Pgk1, Actc1, Atp5mf, Myoz1, Trp53inp2, Tle5, Acta1, Tmem65, Tmem38a,
Hspa1b, Uqcrq, Atp5pb, Cox4i1, Atp5pf, Mylk4, Atp1a2, Fosb, Mybpc2, Hspa1a, Pkdcc, Ndufa13, Chac1, Ndufs7, mt-Nd4, Gm28438, Kcnc1, Id3, Myot, Hjv, Eno3, Camk2a, Fem1a, Casq1

Down-regulated or lower (250):
Abca7, Acap1, Actb, Actr3, Adcy7, Adgrg3, Adpgk, Alox5, Alox5ap, Ampd3, Anxa1, Apobr, Arhgap30, Arhgap4, Arhgap45, Arhgap9, Arhgdib, Arhgef1, Arid3a, Arpc1b, Arpc5, Arrb1, Arrb2, Asprv1, Atp2a2,
Atp2a3, Atp8b4, B4galnt1, B4galt6, Baz1a, Bin2, Btnl10, C3, Ca2, Calr, Camp, Card9, Ccdc88b, Ccna2, Ccnb1, Ccnd3, Cd177, Cd24a, Cd300lf, Cd33, Cd37, Cd47, Cdc20, Ceacam1, Cebpe,
Cenpa, Cfl1, Chd9, Chi3l1, Chil3, Clec12a, Clec5a, Cmah, Coro1a, Cotl1, Cpox, Csf2ra, Csf2rb, Csf3r, Ctse, Ctsg, Cxcl12, Cxcr2, Cybb, Cyfip2, Dennd4a, Cit, Dlgap5, Dnmt1, Dock8,
Dok3, E2f2, E2f8, Eef1a1, Elane, Emilin2, Eno1, Epb42, Ermap, Evi2b, Fam107b, Fasn, Fcer1g, Fcgr3, Fcnb, Fermt3, Fes, Fgr, Flna, Fmnl1, Fn1, Fpr2, G6pdx, Gfi1, Gmip,
Gnai2, Grina, Grk6, Gsr, H3f3b, Hck, Hcls1, Hemgn, Hjurp, Hk1, Hk3, Hmgb2, Hmgn2, Hnrnpf, Hp, Hvcn1, Ifitm1, Ifitm6, Igha, Igkc, Igsf6, Ikzf1, Il4ra, Incenp, Irag2,
Itgam, Itgb2, Itgb2l, Itgb3, Jchain, Kel, Kif11, Kif21b, Lbr, Lcn2, Lig1, Lilrb4a, Lilrb4b, Lipg, Lmnb1, Lmo2, Lrg1, Lta4h, Ltf, Ly6c2, Lyn, Lyz2, Mapk13, Mcemp1, Mcm3,
Mcm5, Mcm6, Mfsd2b, Mki67, Mmp25, Mmp8, Mpo, Ms4a3, Msn, Mxd1, Myb, Myh7, Myh9, Myo1f, Myo1g, Ncapd2, Ncf1, Ncf4, Nckap1l, Nfam1, Ngp, Pabpc1, Padi4, Parvg, Pgam1,
Pgd, Pglyrp1, Pi16, Pim1, Pirb, Plac8, Plcb2, Plppr3, Pnkp, Pnp, Ppbp, Pram1, Cap1, Prtn3, Psd4, Ptma, Ptpn6, Ptpn7, Ptprc, Pygl, Rab27a, Rab44, Rac2, Ranbp10, Rasgrp4,
Rinl, Ripor2, Rps6ka1, Rrm2, S100a8, S100a9, Sbno2, Sell, Selplg, Sema4a, Sla, Serinc3, Serpina3n, Serpinb1a, Gda, Slc25a37, Slc2a3, Slc4a1, Slfn4, Smc4, Sorl1, Spi1, Spn, Spta1, Sptb,
Srgn, Stom, Stxbp2, Syk, Tacc3, Tkt, Tln1, Tmcc2, Tmsb4x, Top2a, Lcp1, Tpm3, Trem3, Treml2, Treml6, Tspoap1, Tuba1b, Tubb5, Ucp2, Uhrf1, Vasp, Vav1, Vsir, Wfdc21, Xpo7

Study: GSE121029
